# GSE149621 0 V 1 OLAPARIB HUMAN

Organism: Homo sapiens
Source: Enrichr library RummaGEO DrugPerturbations 2025
Set type: genes differentially expressed after treatment with a drug or compound
Resource: https://rummageo.com/

Up-regulated or higher (1362):
AAR2, AARD, AARS1, AATF, ABCF2-H2BK1, ABHD10, ABI2, ABL1, ABLIM1, ACKR3, ACOD1, ACSF2, ACSL3, ACSS2, ACTA2, ACVR1B, ADA, ADAM15, ADAM19, ADAMTS12, ADAMTS15, ADAMTS3, ADAMTS4, ADAMTSL4, ADCY8,
ADCY9, ADGRG6, ADIPOR1, ADNP2, ADRB2, AFAP1, AFF4, AFTPH, AGFG1, AGO2, AGO4, AGPAT5, AHCTF1, AHCY, AHCYL1, AHR, AIG1, AJUBA, AKIRIN1, ALDH7A1, ALPK2, AMFR, AMOTL1, AMOTL2, ANKRD11,
ANKRD17, ANKRD28, ANKRD46, ANKS6, ANLN, ANTXR1, ANTXR2, APLP2, APOBEC3B, APOL6, APOLD1, APP, AREG, ARF6, ARFGEF2, ARHGAP19, ARHGAP35, ARHGAP42, ARHGEF28, ARID1A, ARID1B, ARID4A, ARRDC4, ARSD, ASAP1,
ASCC1, ASF1B, ASNS, ASS1, ASXL1, ATAD1, ATAD2, ATF7, ATG16L1, ATL2, ATN1, ATOH8, ATP2B1, ATRIP, ATRN, ATXN2L, ATXN7, AUNIP, AURKA, AURKB, AVL9, AVPI1, AZIN2, B2M, B4GALT5,
BACH2, BAIAP2L1, BARD1, BAZ1A, BAZ2A, BCAM, BCL2L11, BCL2L12, BCL2L13, BCL3, BCL6, BCOR, BCR, BDKRB2, BDNF, BFAR, BFSP1, BGN, BHLHE40, BICC1, BLM, BLTP3A, BMPR1A, BNC2, BORA,
BRAF, BRD1, BRINP1, BRIP1, BSN, BST2, BUB1, BUB1B, BYSL, C1orf21, C2CD3, C2orf69, C4orf46, CACNA2D3, CACNB2, CADM1, CALD1, CALM2, CAMLG, CAMSAP1, CAPN5, CASP8, CBFA2T2, CBL, CBX2,
CBX4, CCDC33, CCDC68, CCDC71L, CCDC77, CCDC80, CCDC85C, CCHCR1, CCL2, CCL5, CCN2, CCNA2, CCNB1, CCNB2, CCNE2, CCNF, CCPG1, CCSAP, CD40, CD44, CD99L2, CDC20, CDC25A, CDC25B, CDC25C,
CDCA2, CDCA5, CDCA8, CDH15, CDK1, CDK12, CDK19, CDK5RAP2, CDKN1B, CDKN2B, CDKN3, CDR2, CDT1, CDYL, CEBPA, CEMIP2, CENPA, CENPF, CENPP, CENPQ, CEP128, CEP170, CEP20, CEP350, CEP55,
CEP57, CEP70, CEP72, CFH, CHAF1A, CHD1, CHD7, CHEK1, CHEK2, CHMP1B, CHRDL2, CHST10, CHST3, CHSY1, CIP2A, CIZ1, CKAP2, CKAP2L, CKAP5, CKS1B, CKS2, CLASP2, CLCA2, CLDN1, CLDND1,
CMIP, CMPK2, CMSS1, CNBP, CNN2, CNNM2, CNOT1, CNTNAP3, CNTRL, COL15A1, COL1A1, COL1A2, COL3A1, COL4A1, COL5A2, COL6A1, COMT, COQ8A, CORO2A, CPOX, CREBBP, CREM, CRIM1, CRISPLD2, CRTAP,
CRTC3, CSF1, CSPG4, CSRNP1, CSTF2T, CTDSP2, CTNND1, CTSF, CTSH, CTSO, CTSV, CTSZ, CUEDC2, CUL9, CXCL1, CXCL2, CXCL3, CXCL5, CXCL6, CXCL8, CYP1B1, CYTH3, DAB2, DCAF10, DCAF12,
DCLRE1B, DDAH1, DDIAS, DDIT4, DDR1, DDR2, DDX10, DDX20, DDX24, DDX50, DDX56, DDX59, DDX60, DENND5A, DEPDC1, DEPDC1B, DGAT1, DGAT2, DGKD, DHDDS, DHRS3, DHRS7B, DHRSX, DHTKD1, DHX30,
DHX34, DIAPH3, DIO2, DIP2B, DIP2C, DKC1, DLC1, DLGAP3, DNAJB4, DNAJC1, DNAJC6, DNMT1, DOCK6, DOK1, DR1, DSCAM, DSCC1, DTL, DUS3L, DUSP4, DUSP6, DYNC1H1, E2F1, E2F2, E2F7,
E2F8, EAPP, ECT2, EDEM3, EEF1AKMT4, EEF1B2, EEF1D, EEF1G, EEF2, EEIG2, EGFL7, EIF1, EIF2B2, EIF3A, EIF3C, EIF3H, EIF3L, EIF4A2, EIF4B, ELAVL2, ELL2, EMC1, EMC3, EMC7, EMD,
EML2, ENC1, ENG, ENOX1, ENPP1, ENPP2, ENTPD2, ENTPD7, EPAS1, EPHA2, EPHA4, EPHB4, EPHX1, EPOR, ERAP1, ERBIN, ERCC2, ERCC6, ERCC6L, ERFE, ERGIC3, ERI2, ERLIN1, ERMP1, ERRFI1,
ESCO2, ESF1, ESPL1, ETV4, ETV5, EVA1C, EXO1, EXOC4, EXT2, FAF1, FAM107B, FAM120A, FAM234A, FAM234B, FAM89A, FANCA, FANCD2, FANCE, FANCG, FANCI, FARP1, FASN, FBF1, FBLIM1, FBLN1,
FBXO30, FBXO34, FBXO45, FBXO5, FBXW11, FCHSD2, FERMT2, FHIP2A, FHL2, FLRT1, FNDC3A, FNDC3B, FNIP1, FOS, FOSL2, FOXC1, FOXM1, FOXN3, FRAT2, FST, FTH1, FURIN, FZD4, GABBR2, GALNT10,
GAN, GANAB, GARRE1, GAS2L3, GATA2, GATA3, GATAD2B, GBP1, GCC1, GDF15, GEMIN4, GEMIN5, GFM1, GFPT1, GIGYF2, GNAI1, GNE, GNG11, GOLT1A, GPAA1, GPC6, GPCPD1, GPHRA, GPR180, GPR3,
GPRC5A, GRAMD1A, GRAMD1B, GRAMD2B, GRK2, GRK6, GSPT1, GSTA1, GSTCD, GSTK1, GSTM3, GTF2IRD1, GTPBP1, GTPBP4, GTSE1, GUCY1A1, GUCY1B1, GUSB, GYG1, GYG2, GYPC, GZF1, HASPIN, HAUS4, HAUS8,
HAX1, HBP1, HCN2, HDDC2, HEBP1, HECA, HEG1, HERC2, HERC5, HEXIM2, HHEX, HINT3, HIP1, HIVEP1, HJURP, HLA-B, HLA-E, HLX, HMMR, HOXC10, HOXC11, HOXC12, HSP90AA1, HTR2A, HYCC1,
HYCC2, HYLS1, ICAM1, ID1, ID2, ID3, ID4, IER3, IFFO2, IFI30, IFI44, IFIH1, IFIT1, IFIT2, IFIT3, IFITM1, IFITM3, IFNGR1, IGF1R, IGF2R, IGFBP4, IGFBP7, IGHMBP2, IL11RA, IL13RA1,
IL15, IL1RAP, IL6, ILF2, ILRUN, IMPDH2, INCENP, INHBA, INPP1, INPP4A, INPP4B, INSR, INTS12, INTS14, IPO7, IQCB1, IQGAP3, IRAK2, IRF1, IRF2BP2, IRF2BPL, ITGA10, ITGAV, ITGB4, ITM2C,
ITPR1, ITPRID2, IVNS1ABP, JADE1, JADE2, JADE3, JAG1, JUP, KANK1, KAT6A, KAT7, KCMF1, KCTD1, KDM3A, KDM5A, KDM6A, KHNYN, KIAA1958, KIF15, KIF16B, KIF18A, KIF18B, KIF1C, KIF20A, KIF20B,
KIF22, KIF23, KIF24, KIF2A, KIF2C, KIF4A, KIF5B, KIFC1, KIRREL1, KLF10, KLF11, KLHL15, KMO, KMT2A, KMT2B, KMT2C, KMT5A, KNSTRN, KPNA2, KRR1, KRT7, KRT81, KRT86, KYNU, L1CAM,
LAMC1, LATS2, LDLR, LGALS3, LGALS3BP, LGMN, LHFPL2, LIF, LIFR, LIMA1, LIN54, LIN9, LIPE, LLGL1, LMLN, LMO7, LOC102724023, LOC102724428, LONP1, LOXL3, LPAR1, LPIN2, LRCH1, LRP12, LRP1B,
LRP6, LRP8, LRRC32, LSM5, LTBR, LY6E, LYSMD1, MAD2L1, MAFF, MALSU1, MALT1, MAML2, MAN1A1, MAN2A2, MAN2B1, MAP3K3, MAP3K5, MAP7D3, MAPKBP1, MARK4, MARS2, MAST2, MAST3, MASTL, MBD4,
MCAM, MCM10, MCTP1, MCU, MEAF6, MED12, MED13L, MED15, MED23, MED30, MEF2D, MELK, MELTF, METAP2, METTL25B, MFF, MGAT4A, MGP, MICB, MICU1, MIDEAS, MIER1, MIIP, MKI67, MLLT1,
MMAB, MMP12, MND1, MNS1, MOK, MPP2, MRPL10, MT1X, MTCL2, MTF2, MTFR1, MTFR2, MTHFD1L, MTOR, MUSK, MXRA5, MYADM, MYBL1, MYBL2, MYC, MYL12A, MYLK, MYO1B, NAGA, NALF1,
NAMPT, NAV2, NBEAL1, NBPF1, NBPF14, NCAM2, NCAPD2, NCAPG2, NCAPH, NCK1, NCOA6, NCOA7, NCSTN, NDC1, NDC80, NDE1, NDUFA1, NECAP1, NECTIN2, NECTIN3, NEDD9, NEIL3, NEK2, NEU3, NEURL1B,
NFATC2IP, NFATC3, NFATC4, NFE2L2, NFKB2, NFKBIL1, NFYB, NGFR, NHERF1, NHSL1, NID2, NLE1, NLK, NLN, NMD3, NNMT, NOAZFP, NOB1, NOL4L, NOL6, NOM1, NOMO1, NOMO2, NOMO3, NOTCH1,
NOTCH2, NPC2, NPRL2, NQO1, NR1D1, NR4A1, NR4A2, NR4A3, NRDC, NRG1, NRP1, NSD2, NSD3, NSRP1, NSUN5, NTAQ1, NTMT1, NUAK2, NUB1, NUDCD1, NUDT1, NUP153, NUP160, NUP210, NUP98,
NUSAP1, NXN, OAS2, OASL, OCRL, OGA, OGFRL1, OIP5, ORC3, OSBP, OSER1, OSGIN2, OSMR, OSR2, OXR1, P3H1, P3H2, PABPC1, PABPC4, PADI2, PALMD, PANK3, PAPPA, PAPSS2, PARD3,
PARP2, PARP9, PARPBP, PAX6, PCBP2, PCDH1, PCK2, PCLAF, PCNX1, PDCD11, PDE4B, PDE4D, PDE7B, PDE8B, PDK4, PDLIM1, PDLIM5, PDP2, PEDS1, PEG10, PER1, PER3, PGF, PGM2L1, PGPEP1,
PHACTR4, PHF20, PHGDH, PHIP, PHLDA1, PHLPP1, PHYHIPL, PI4K2A, PIK3CB, PIK3R1, PIKFYVE, PIMREG, PIP5K1A, PJA2, PKN1, PKN3, PLA2G15, PLEKHA4, PLEKHA6, PLEKHB2, PLEKHG4, PLGRKT, PLK1, PLK2, PLK3,
PLK4, PLOD1, PLP1, PLPP3, PLPP6, PLSCR1, PLSCR4, PLXDC2, PMAIP1, PNRC1, POC1A, POFUT1, POLE, POLH, POLK, POLR1A, POLR1B, POLR1D, POLR1E, POLR3A, POLR3D, POLR3E, POMGNT1, POMGNT2, POSTN,
PPFIA1, PPP1R18, PPP1R8, PPP2R5D, PPP3CA, PPRC1, PRAG1, PRC1, PRDM1, PRKAG2, PRKCD, PRLR, PRNP, PROC, PRPF38B, PRR11, PRRC2B, PRRX2, PSKH1, PSMB8, PSME1, PSME2, PTBP3, PTEN, PTGER4,
PTGES, PTGFRN, PTGR1, PTGR2, PTK2B, PTK7, PTPN13, PTPN23, PTPN3, PTPN9, PTPRJ, PTRH2, PTTG1, PUM1, PUM2, PUM3, PXDN, PXMP4, QARS1, QSOX2, R3HDM1, R3HDM2, RAB11FIP4, RAB3IL1, RABGAP1L,
RACGAP1, RACK1, RAD18, RAD21, RAD23A, RAD54B, RAD54L, RANBP9, RASA3, RASSF8, RBBP8, RBM22, RBM7, RBMS3, RCAN1, RCC1, RCC2, RCL1, RDH10, RECK, REEP3, RELB, REPS1, REXO5, RFC3,
RFWD3, RFX3, RGPD6, RGS5, RHEB, RHEBL1, RHNO1, RHOBTB2, RHOT1, RIC1, RICTOR, RIGI, RIN2, RIOK1, RMDN3, RNASEH2A, RNF138, RNF169, RNF19B, RNF214, RNF44, RPL10A, RPL11, RPL12, RPL13A,
RPL15, RPL17-C18orf32, RPL18A, RPL19, RPL22L1, RPL23, RPL23A, RPL26, RPL27A, RPL29, RPL3, RPL30, RPL31, RPL32, RPL36A, RPL37, RPL37A, RPL39, RPL39L, RPL4, RPL41, RPL9, RPLP0, RPN1, RPS11,
RPS13, RPS15A, RPS17, RPS18, RPS19, RPS20, RPS23, RPS24, RPS25, RPS27, RPS27A, RPS29, RPS3, RPS4X, RPS5, RPS6, RPS9, RRBP1, RRM1, RRM2, RRP12, RRP1B, RSAD2, RSF1, RSL1D1,
RSL24D1, RSU1, RTP4, RTTN, RUMY1, RUMY2, RUMY4, RUNX3, RUSC2, RYBP, S1PR1, SACK1D, SACK1G, SAMD9, SAMD9L, SAP18, SASH1, SBF2, SBNO1, SCAPER, SCARA5, SCG2, SCLT1, SCML1, SCML2,
SCYL1, SDAD1, SDC1, SDC2, SDE2, SEC14L3, SEC24B, SEMA3A, SEMA3C, SEMA4B, SERBP1, SERINC5, SERPINE2, SETD2, SETD3, SETDB1, SFMBT1, SFRP2, SGK1, SGO1, SH2B3, SH3RF1, SHC1, SHCBP1, SHISA2,
SHISAL1, SIK2, SIL1, SIN3A, SINHCAF, SIPA1L2, SIX3, SKA1, SKA3, SKIL, SLC12A7, SLC16A6, SLC16A9, SLC19A3, SLC23A1, SLC25A25, SLC25A28, SLC25A30, SLC25A33, SLC26A6, SLC2A11, SLC2A3, SLC35F2, SLC35G2, SLC38A1,
SLC39A8, SLC3A2, SLC41A3, SLC43A2, SLC44A2, SLC5A6, SLC71A1, SLC7A1, SLC7A5, SLCO4A1, SLIT3, SLITRK6, SLK, SLPI, SMAD1, SMAP1, SMC1B, SMCHD1, SMIM13, SMIM29, SMOX, SMURF1, SNAI1, SNAI2, SNAPC1,
SNED1, SNX5, SNX7, SOWAHC, SOX8, SPAG5, SPAG9, SPDL1, SPECC1L, SPIDR, SPOCK2, SPRY2, SPRY4, SPTAN1, SPTSSA, SRC, SRPK2, SRR, SRRM2, SSH1, STAM, STAT1, STAT3, STIL, STING1,
STK17A, STK24, STMN1, STOM, STRA6, STX12, STX17, STXBP1, STXBP5, SUN2, SUSD2, SUSD6, SUV39H1, SVEP1, SVIL, SYCP2, SYF2, SYNE2, SYNPO, SYP, SYT12, TAB2, TACC1, TACC2, TACC3,
TAF12, TAF4, TAF4B, TAF5, TANC1, TANK, TASOR2, TBL1X, TBX18, TCEA1, TCF20, TCOF1, TDO2, TDRKH, TEAD1, TEK, TESK2, TET2, TEX2, TEX30, TFAP2C, TFDP2, TFPI, TFPI2, TGFB1I1,
TGFBR1, TGFBR3, TGIF1, TGM2, THBS1, THSD1, THSD4, TIAM2, TICRR, TIMELESS, TIMP1, TIMP3, TIPARP, TK1, TLE2, TM4SF1, TM9SF4, TMCC1, TMEM54, TMEM97, TMLHE, TMX4, TNFRSF10B, TNFRSF11B, TNFRSF1A,
TNFRSF1B, TNFSF18, TNKS, TNKS2, TOB1, TOM1L2, TOMM70, TOP1, TOP2A, TOPBP1, TOR1B, TOX4, TPD52L1, TPM2, TPX2, TRAF4, TRAF7, TRAIP, TRIB2, TRIM23, TRIM24, TRIM26, TRIM4, TRIP10, TRIP13,
TROAP, TRPM4, TSC22D1, TSC22D2, TSPYL2, TSR1, TTC17, TTC28, TTC7B, TTK, TTLL1, TUBB, TUBB4B, TUBG1, TUBGCP3, TUFT1, TUT4, TXLNG, TXNDC11, TXNIP, TXNRD1, UBA2, UBA52, UBAC2, UBALD2,
UBE2C, UBE2L6, UBE2T, UBIAD1, UBR5, UBXN1, URB1, URB2, USP11, USP12, USP13, USP42, USP9X, UTRN, UVRAG, VCL, VDAC2, VGLL3, VRK1, VSIG2, VSIR, WARS1, WASF2, WBP11, WDHD1,
WDR62, WEE1, WNK1, WWP1, WWTR1, XPO5, XPR1, XRCC1, YBX3, YPEL1, YRDC, ZBED4, ZBTB10, ZBTB44, ZBTB5, ZC3H13, ZCCHC7, ZDHHC18, ZEB1, ZER1, ZFAND3, ZFP36, ZFP36L1, ZFP82, ZFYVE9,
ZHX3, ZMAT3, ZMYND19, ZMYND8, ZNF106, ZNF143, ZNF217, ZNF282, ZNF318, ZNF343, ZNF354A, ZNF367, ZNF442, ZNF451, ZNF473, ZNF486, ZNF496, ZNF592, ZNF609, ZNF614, ZNF627, ZNF680, ZNF695, ZNF7, ZNF738,
ZNF74, ZNF85, ZNF93, ZNFX1, ZNHIT6, ZNRF3, ZPR1, ZRANB1, ZRANB3, ZSWIM6, ZSWIM9, ZYX

Down-regulated or lower (1360):
ABCA10 ABCB9 ABCD1 ABHD15 ABITRAM ABRACL ACO1 ACTL8 ACTR1A ACTR2 ADAMTS14 ADAMTS16 ADAMTS18 ADAMTSL1 ADGRG1 ADH5 ADI1 ADISSP ADM2 ADORA2A ADRA1B AFAP1L2 AGAP2 AGL AHDC1
AHNAK AHNAK2 AJM1 AK2 AK4 AK5 AKAP6 AKR1B1 AKT1S1 ALDH18A1 ALDH9A1 ALDOC ALG14 AMMECR1 AMPD2 ANAPC13 ANAPC5 ANG ANGPTL4 ANKRD10 ANKRD42 ANKRD52 ANP32A ANPEP ANXA1
ANXA2 ANXA5 ANXA7 AOAH AOX1 AP1S1 AP1S2 AP2M1 AP3M1 AP5M1 APBB1IP APRT APTX ARB2A ARF4 ARGLU1 ARHGAP10 ARHGAP26 ARHGAP6 ARHGDIA ARHGEF25 ARHGEF37 ARHGEF40 ARHGEF9 ARID5B
ARL2BP ARL4C ARL6IP4 ARL6IP5 ARLN ARMC7 ARMC9 ARMCX2 ARMCX3 ARMCX6 ARPC1B ARPC2 ARPC5 ARPIN-AP3S2 ASB13 ASPH ATAT1 ATF5 ATL3 ATOX1 ATP2B4 ATP5PO ATP6V0A1 ATP6V0C ATP6V1D
ATP6V1G1 ATP8B2 ATPAF2 AUH AXL B3GALNT2 B3GALT5 B3GNT4 B3GNT5 B4GALT4 BAALC BAG1 BAG3 BARX1 BATF3 BBS1 BBS4 BBX BCAP31 BCAT1 BHLHE41 BICD2 BIN3 BIVM BKGD
BLOC1S2 BMAL2 BNIP3 BNIP3L BPHL BPTF BRCC3 BRD3 BRD3OS BRD9 BRK1 BRWD3 BZW1 C10orf90 C14orf119 C19orf25 C1orf35 C1QTNF3 C2orf72 C5orf15 C6orf89 C8orf58 CA12 CA9 CACNB3
CACNG4 CACYBP CALM1 CALR CALU CAMK1D CAMK2N1 CAMKK1 CAP1 CAPN2 CAPNS1 CARD19 CARHSP1 CARM1 CARMIL1 CARS2 CAV1 CAV2 CAVIN3 CBR3 CBR4 CBX3 CBY1 CCAR2 CCBE1
CCDC137 CCDC184 CCNDBP1 CCNI2 CCNL2 CCNYL1 CCT6A CD109 CD164 CD24 CD276 CD59 CD68 CD9 CDC26 CDC42SE1 CDCP1 CDH18 CDIPT CDK10 CDK2AP1 CDK2AP2 CDKN2C CDON CELSR1
CEND1 CENPS-CORT CENPX CEP162 CERT1 CETN2 CFAP96 CFDP1 CHI3L2 CHIC2 CHMP2A CHMP2B CHMP6 CHPF2 CHRAC1 CHRDL1 CHRM1 CHST1 CHURC1-FNTB CILK1 CKAP4 CLIP3 CLMP CLN5 CLN8
CLSTN1 CLTA CLTC CMTM3 CNDP2 CNIH1 CNOT12 CNOT6 CNTROB COL13A1 COL18A1 COL27A1 COL4A5 COL4A6 COL8A1 COMMD3 COMMD9 COPB2 COQ9 CORO1A CORO1C CORO6 CORO7-PAM16 COX20 COX5B
COX7B CPA4 CPNE7 CRABP2 CREB3L4 CREB5 CRKL CRLS1 CRMP1 CRYBG1 CRYZ CSTB CTNNAL1 CTPS1 CTSB CTSK CTTN CUL2 CYB561 CYB561D1 CYB5D1 CYB5R4 CYP27C1 D2HGDH DAD1
DARS2 DBI DBN1 DBNDD1 DBNL DCAF6 DCBLD2 DCPS DCUN1D2 DDHD2 DDX17 DDX3X DDX46 DDX5 DENND2A DENND3 DEPP1 DESI2 DFFB DGCR8 DGUOK DHCR24 DHX15 DHX9 DIAPH1
DIDO1 DIRAS1 DKK1 DMPK DNAH5 DNAJA1 DNAJB6 DNAJC13 DNAJC3 DNAJC7 DNASE1L1 DOCK10 DOCK11 DOK7 DOP1B DPEP2 DPEP3 DPY19L1 DPYSL2 DPYSL4 DSEL DTD1 DTNA DUS4L-BCAP29 DYNC1I2
DYNLL1 DYRK1B DYRK3 ECHS1 EDC4 EDEM2 EDF1 EEPD1 EFCAB3 EFHC1 EFHD2 EFNA1 EFNB1 EFNB2 EFR3B EGFR EGLN1 EGLN2 EGR1 EGR3 EHBP1L1 EHD1 EHD2 EHD3 EI24
EID1 EIF1B EIF2B5 EIF4E2 EIF4EBP2 EIF4G1 EIF4G2 EIF4H EIF5 EIF5AL1 ELF4 ELFN2 ELOVL1 ELOVL6 EMB EML1 EMP1 ENO1 ENO2 ENSA EOLA1 EOMES EPB41L1 EPB41L4B EPS8L1
ERC2 ERGIC1 ERO1A ERP44 ESRRB ESYT2 ETFDH ETS1 EVA1A EXOC2 EXOSC6 EXTL2 F2RL1 FADD FAM114A1 FAM13C FAM162A FAM171A1 FAM199X FAM217B FAM219A FAM222B FAM32A FAM3C FAM89B
FASTKD3 FASTKD5 FBXL7 FBXO32 FBXO9 FCHO1 FCHSD1 FDPS FEZ2 FGF11 FGF12 FGF18 FKBP1A FKBP1B FLRT2 FLVCR1 FNBP1 FNDC1 FNDC10 FNDC11 FOSL1 FRMD4A FRMD5 FRMD8 FSCN1
FUS FYRD1 GABRB3 GALC GALNT17 GALNT2 GAPDH GATD3 GBE1 GCLM GDE1 GDPD5 GET4 GFM2 GFPT2 GHITM GJA3 GJD3 GK GLDC GLRX2 GLT8D1 GLTP GLYAT GMPPA
GMPR GNAI2 GNG12 GNG4 GNG5 GNPAT GNPDA1 GOLGA3 GOLM1 GPAT3 GPN2 GPR153 GPR39 GPSM2 GPX8 GRB2 GRIN2A GRK5 GSN GTF2I GTF3C6 GTPBP3 GUK1 GXYLT2 H1-0
H1-10 H1-5 H2AZ1 H3-3B H3C7 H4C15 HACD1 HAPSTR1 HCFC1R1 HDAC8 HDAC9 HERC4 HILPDA HMGA1 HMGA2 HMGCL HMGCR HMGCS1 HMGN1 HMGN2 HNRNPA2B1 HNRNPA3 HNRNPC HNRNPD HNRNPDL
HNRNPH1 HNRNPH2 HNRNPH3 HNRNPM HNRNPR HOMER3 HOOK2 HOXB8 HS1BP3 HSBP1 HSD17B4 HSP90AB1 HSP90B1 HSPA1A HSPA1B HSPB1 HSPH1 HTRA1 IBA57 ICOSLG IDE IDH1 IDH3B IDS IFT70A
IFT70B IGF2BP2 IGFBP1 IGFBP3 IGFBP5 IGFBP6 IGFN1 IGSF3 IKBKB IKBKE IL13RA2 IL1R1 IL31RA ILF3 ING4 INSIG1 INSIG2 IPO5 IQCK IRAK1 IRAK4 IREB2 IRGQ ITGA3 ITGA6
ITGAE ITGB1 ITGB1BP1 ITGBL1 ITM2C ITPA JAGN1 JRK JUN KANK2 KANSL3 KAT2B KCNF1 KCNH8 KCNK3 KCNMA1 KCNQ2 KCTD11 KCTD12 KCTD15 KDM1B KDM8 KHDRBS3 KIAA1217 KIAA1549L
KIRREL3 KIT KITLG KLC1 KLF13 KLHL32 KLHL9 KRT10 KRT15 KRT32 KTN1 LAMA4 LAMTOR1 LAMTOR5 LARP1 LASP1 LAYN LCN12 LDB2 LDHA LDOC1 LENG9 LGALS1 LHFPL6 LIAT1
LIMK1 LMBR1 LMNA LMTK3 LOC112694756 LONRF1 LOX LOXL1 LPGAT1 LPIN1 LRP12 LRRC45 LRRC57 LRRC59 LSAMP LSM10 LSM14B LTBP1 LTBP3 LUC7L2 LUC7L3 LYPD3 LYPLA2 LYRM2 MAEA
MAGEB17 MAGED1 MAGED2 MAGED4 MAGED4B MAGT1 MAN1A2 MANF MAP1LC3B MAP2K3 MAP3K4 MAP3K7CL MAP4K5 MAP7D1 MAPK8IP1 MAPKAPK3 MAPRE2 MAPT MARCHF4 MARCHF9 MARCKS MARCKSL1 MARVELD1 MAT2A MATCAP1
MAVS MCM3 MCM6 MED17 MED22 MED31 MEST METAP1 METTL21A MEX3B MFN1 MFSD6 MGAT4B MGAT5B MICA MIEN1 MIPEP MISP3 MKKS MLEC MLLT11 MLLT3 MLLT6 MLPH MMP1
MMP24OS MN1 MNMIP1 MOB1A MON1B MORN1 MOSPD3 MOXD1 MPC1 MPDU1 MPG MPP3 MPP4 MPZL1 MRFAP1 MRFAP1L1 MRI1 MRNIP MRPL1 MRPL30 MRPL48 MRPL49 MRPS10 MRPS14 MRPS6
MSANTD3 MSI2 MSL3 MSMO1 MSN MSRA MTCH1 MTCL1 MTERF1 MTFP1 MTFR1L MTIF3 MTMR11 MTR MTRF1L MTRR MUC1 MVP MYCBP2 MYD88 MYH15 MYH9 MYO10 MYO18A MYO9B
MYORG MYPN NAA40 NABP1 NADSYN1 NALCN NAV1 NAV3 NBDY NCBP2 NCDN NCOA3 NCOA5 NDRG1 NDRG3 NDUFAB1 NDUFC1 NDUFS5 NDUFV2 NECTIN1 NEIL2 NEK10 NEK6 NELFCD NEUROD2
NFATC2 NFIX NIBAN1 NIM1K NLRP1 NME7 NOC2L NOL12 NOL3 NOLC1 NOTUM NOVA2 NPEPPS NPTN NPTX1 NR2F2 NREP NRG2 NRM NRN1 NSMF NT5C NT5DC2 NT5E NTN4
NTRK3 NTSR1 NUAK1 NUDT5 OAZ1 OAZ2 OCIAD2 OCLN OLFML2A OPN3 ORAI2 ORAI3 OSBPL10 OSBPL3 OSTM1 OTUD3 OTUD6B OXTR P3H4 P4HA1 P4HA2 PAG1 PAICS PALM3 PANK2
PANX2 PAPOLA PAQR4 PAQR5 PARP4 PBX1 PCDHB2 PCDHB9 PCDHGA6 PCDHGA7 PCDHGA9 PCDHGB7 PCDHGC3 PCGF3 PCOLCE2 PCYT1B PCYT2 PDAP1 PDCD6 PDCD6IP PDE12 PDE4DIP PDE5A PDE8A PDGFRL
PDIA3 PDPK1 PDRG1 PDSS2 PDXK PEAR1 PEBP1 PERP PEX19 PFKFB3 PFKFB4 PFKP PGAM4 PGBD1 PGK1 PGM5 PGRMC1 PHEX PHF10 PHF14 PHLDA3 PHTF1 PIANP PICALM PIGF
PIGU PIGW PIH1D1 PIP4K2A PITPNM3 PITRM1 PITX1 PKD1L2 PKIG PKM PKP3 PLAC8 PLAT PLBD2 PLCB3 PLCB4 PLCE1 PLEKHA1 PLEKHA3 PLEKHJ1 PLIN2 PLIN3 PLIN4 PLPP4 PLXNA4
PMEPA1 PMM2 PMPCA PNKD PNMA6A PNRC2 POLR2D POLR2E POMP POPDC1 POPDC3 POTEF POU4F1 PPAN-P2RY11 PPARG PPDPFL PPFIA4 PPIA PPIL2 PPL PPM1F PPP1CB PPP1R11 PPP1R14B PPP1R14C
PPP1R21 PPP1R3E PPP2R3C PPP2R5A PPP4R3B PRDX1 PRRX1 PRXL2B PSD4 PSMA4 PSMA5 PSMB1 PSMC2 PSMC5 PSMD1 PSMD10 PSMD11 PSMD12 PSMD3 PSMD6 PSMD7 PTCHD1 PTGES3 PTMA PTOV1
PTPN21 PTPN4 PTTG1IP PWWP3A PYGB PYGL R3HCC1L RAB10 RAB11FIP3 RAB15 RAB1A RAB1B RAB21 RAB27B RAB2A RAB31 RAB39B RAB3B RAB43 RAB5B RAB6A RAB7B RABEP2 RALB RALGAPA2
RAP2B RARG RASEF RASSF4 RASSF7 RBFOX2 RBM12 RBM3 RBM39 RBMX RBX1 RCC1L RDH11 RECQL RELL2 RETREG1 RGL4 RGS3 RHOBTB3 RHOQ RHOT2 RIN1 RNASE1 RNASE3 RNASE4
RNASE7 RNASEH1 RNF130 RNF138 RNF145 RNF187 RNPEPL1 ROBO4 RPL7L1 RPS6KA2 RPS6KA3 RPS6KA4 RRAGA RRAGB RRAGC RRAGD RRAS2 RRP36 RSPH3 RSPO2 RTL8A RTL8B RTL8C RTL9 RTN3
RTN4 RTN4IP1 RUNX1 S100A10 S100A11 S100A2 SACK1B SACS SAMD10 SAMD14 SAR1A SAR1B SARM1 SATB1 SCD SCN1B SCRN1 SDC4 SDHAF2 SDHC SEC14L2 SEC61G SECISBP2 SEH1L SELENOI
SEM1 SEPTIN11 SEPTIN2 SEPTIN8 SERF2 SERPINA2 SERPINB8 SETBP1 SF3B1 SFPQ SFRP1 SFT2D2 SFXN3 SFXN5 SGPL1 SH2B1 SH2D5 SH3BGRL3 SH3BP5L SH3GL1 SH3PXD2B SH3RF2 SHKBP1 SHROOM2 SHTN1
SIGMAR1 SIM1 SIRT7 SKIC8 SLAIN2 SLC12A8 SLC16A2 SLC16A3 SLC17A5 SLC17A7 SLC1A6 SLC25A20 SLC25A23 SLC25A37 SLC29A2 SLC2A1 SLC30A7 SLC35B2 SLC35B4 SLC35D4 SLC35E2B SLC35F6 SLC36A1 SLC36A4 SLC38A6
SLC39A14 SLC39A6 SLC39A7 SLC39A9 SLC44A1 SLC4A8 SLC5A3 SLC66A3 SLC6A16 SLC6A6 SLC6A8 SLC9A7 SLC9D1 SLCO3A1 SLITRK2 SLITRK5 SMAD5 SMCO4 SMG9 SMIM10L1 SMIM15 SMIM3 SMIM7 SMURF2 SNAP23
SNAPC2 SNAPIN SNRPD3 SNTB1 SNUPN SNX30 SNX9 SOCS5 SOD2 SORL1 SOX12 SOX15 SOX9 SPCS1 SPCS2 SPEG SPMIP8 SPOCK1 SPRN SPRYD4 SQLE SREBF1 SREBF2 SRP9 SRPRA
SRPX2 SRRT SRSF1 SRSF10 SRSF2 SRSF3 SRSF5 SRSF6 SRSF9 SS18 SSBP1 SSR1 ST6GALNAC4 ST6GALNAC6 ST8SIA2 STARD4 STAT6 STC1 STEAP3 STIP1 STK4 STK40 STT3B STX1A STX4
STXBP4 SUCLG2 SUPT16H SURF4 SYNC SYNGR3 SYNJ2 SYNM SYT12 SYT14 SYTL2 TAC4 TAF11 TAGLN2 TAMM41 TANGO2 TAOK2 TAPBP TARDBP TARS3 TAX1BP3 TBC1D17 TBCK TBX3 TCAF2
TCF7 TCP1 TCP11L2 TCTA TDP2 TEAD2 TENT5A TFAP2A TFR2 THAP7 THY1 TIA1 TIAM1 TIGD5 TIMCC TIMM10B TIMM13 TIMM21 TIMP2 TLE5 TM4SF18 TMCC3 TMED7-TICAM2 TMEM102 TMEM14A
TMEM14B TMEM150A TMEM158 TMEM164 TMEM168 TMEM178B TMEM184B TMEM185A TMEM185B TMEM214 TMEM234 TMEM240 TMEM250 TMEM45A TMEM50B TMEM52 TMEM65 TMEM87A TMPRSS4 TMSB10 TMSB4X TNFRSF10D TNFRSF12A TNFRSF25 TNNC1
TNRC6A TOM1L1 TOMM34 TOR1AIP2 TP53INP2 TPBG TPGS2 TPI1 TPM3 TRAK2 TRAM2 TRAPPC2 TRDMT1 TRIM25 TRIM41 TRIM52 TRIM56 TRIM65 TRIM9 TRIOBP TRMT1L TRMT2B TSC22D4 TSKU TSLIG1
TSPAN14 TSPAN15 TSPAN17 TSPAN6 TSR2 TTC14 TTLL7 TUBA1A TUBB4A TUG1 TUSC2 TWF1 TWF2 TXNDC12 TXNDC17 U2AF1 U2AF2 UAP1 UAP1L1 UBA1 UBAP2L UBB UBE2E1 UBE2E3 UBE2G2
UBE2N UBE3D UBE4B UBXN2B UCHL1 ULBP3 UPF2 UPF3B UQCC1 UQCR11 UQCRC2 URM1 UXT VASH1 VCP VDAC3 VEGFB VEGFC VHL VIM VLDLR VMA22 VPS26C VPS37B VPS41
VPS8 WASF1 WDR1 WDR4 WDR54 WDR6 WDR73 WDR77 WDR82 WDR83OS WFS1 WNT5B WSB1 WSB2 WWP2 XPOT XRCC5 XRCC6 XXYLT1 XYLT1 XYLT2 YLPM1 YWHAB YWHAE YWHAG
YWHAQ YWHAZ ZBED5 ZBTB12 ZC4H2 ZCCHC14 ZDHHC11 ZDHHC2 ZDHHC3 ZDHHC6 ZFC3H1 ZFYVE21 ZFYVE27 ZMIZ1 ZMIZ2 ZNF185 ZNF207 ZNF248 ZNF275 ZNF302 ZNF326 ZNF35 ZNF365 ZNF385D ZNF395
ZNF512 ZNF587 ZNF629 ZNF638 ZNF772 ZNF83 ZNG1A ZNG1B ZNG1C ZNG1E

Study: GSE149621
